Gene list: PU.1 K562 knockdown GSE74999
Species: Homo sapiens
Database: Enrichr library RNA-Seq Disease Gene and Drug Signatures from GEO
Study: GSE74999
Set type: genes differentially expressed between conditions of a GEO RNA-seq study
Resource: http://www.ncbi.nlm.nih.gov/geo/

Up-regulated or higher (496):
ABCF1, ABCF2, ABL1, AC010970, AC104389, AD000091, ADIPOR1, AFDN, AHCTF1, AK2, ALAS2, ALDH1A2, ANK1, ANKRD12, ANKRD52, ANLN, ANP32E, ANXA2, AP000769, API5, ARHGAP11A, ARHGDIA, ARID1A, ARL15, ARRDC4,
ASPM, ATP1A1, ATP2A2, ATP6V1B2, B4GALT2, BAZ1B, BCLAF1, BPTF, BRD2, BRD7, BSG, BUB1B, C1QBP, C6orf62, CA1, CACYBP, CAD, CALR, CAPNS1, CASP2, CAST, CCDC86, CCNA2, CCT2, CCT5,
CCT6A, CCT7, CD2AP, CD59, CDC25A, CDC42, CDC45, CDK12, CDK2, CDK4, CDV3, CELF1, CENPE, CENPF, CHD1, CISH, CIZ1, CKAP5, CLCN3, CLIC2, CLIC4, CLSPN, CMPK1, CNOT1, COLGALT1,
CPXM1, CRKL, CS, CSDE1, CSE1L, CSNK2A1, CTCFL, CTSB, CUX1, DDX18, DDX21, DDX39A, DDX3X, DDX46, DEK, DESI2, DHRS2, DHX9, DLK1, DNAJA1, DNMT1, DROSHA, EBNA1BP2, ECPAS, ECT2,
EI24, EIF3A, EIF3CL, EIF3I, EIF4A1, EIF4G1, EIF4G2, EIF5A, EIF5B, ELK1, EPB41, EPHB4, ERBIN, ERMAP, ESPL1, ETF1, EWSR1, EXOSC10, EZH2, FAM117A, FAM20B, FARSB, FKBP1A, FLOT2, FN1,
FOXM1, FTH1, FTH1P15, FUBP1, FURIN, GAGE12J, GALNT2, GART, GCLM, GCN1, GDI2, GEMIN5, GFPT1, GLO1, GLYR1, GNG5, GS1-184P14, GSPT1, GSTP1, GTF3A, GTF3C4, GYPA, H1-2, H3-3B, H3P6,
HBA1, HBA2, HBZ, HCFC1, HDGF, HEATR1, HEMGN, HHEX, HIPK1, HMGB1, HMGB2, HMGN2, HNRNPC, HNRNPD, HNRNPDL, HNRNPM, HNRNPR, HNRNPU, HSP90AA1, HSP90AB1, HSPA5, HSPA8, HSPA9, HSPD1, HSPE1,
HSPH1, HUWE1, HYOU1, ICE1, IGF2BP1, IGF2BP2, IGF2BP3, IL6ST, ILF2, ILF3, IPO5, IPO7, IPO9, IQGAP1, ITGB1, ITPRID2, JPT2, KARS1, KCNH2, KIF1C, KLF1, KLF10, KLF3, KMT2A, KMT2C,
KMT2D, KMT5A, KPNB1, LARP1, LBR, LEPR, LRRC59, LYAR, MACROH2A1, MAGEC1, MAGI1, MAPK1, MATR3, MBNL1, MCM4, MDK, MDN1, MFN2, MICAL2, MKI67, MLXIP, MORF4L1, MORF4L2, MRPL37, MRPL40,
MRTO4, MSH6, MT-ATP6, MT-CO2, MT-CO3, MT-CYB, MT-ND1, MT-ND2, MT-ND3, MT-ND4, MTA2, MTATP6P1, MTHFD1, MTND2P28, MTRNR2L1, MTRNR2L12, MTRNR2L4, MTRNR2L6, MTRNR2L8, MYBL2, MYC, NAA15, NAE1, NAMPT, NAT10,
NCAPD2, NCAPD3, NCAPG2, NCBP1, NCKAP1, NFE2L1, NGRN, NME1-NME2, NOC2L, NOL11, NOL6, NOL8, NOMO1, NOMO2, NOP56, NPM1, NR2F2, NRAS, NRIP1, NSD2, NSUN2, NT5DC2, NUCLEOLIN, NUDC, NUDT4,
NUP153, NUP155, NUP188, NUP205, NUP210, NUP214, NUP50, NUP98, NUSAP1, ODC1, OSBPL8, OXSR1, PA2G4, PABPC1, PAICS, PAPOLA, PARP1, PBK, PDIA3, PDIA4, PDLIM5, PDS5A, PDZD8, PIGS, PIM2,
PLOD1, PLXNA1, PNRC2, POFUT1, POLR1A, POLR2D, POLR3G, POM121, POM121C, PPIA, PPIL1, PPP2R1B, PPP6R1, PPP6R3, PRC1, PRELID1, PRKAR2A, PRKCB, PRKDC, PRMT5, PRPF19, PRPF40A, PRPF8, PRRC2A, PRRC2C,
PRSS2, PSAP, PSMB2, PSMB7, PSMD1, PSMD11, PSMD2, PSMD5, PSME3, PSME4, PTGES3, PTMA, PTMS, PTP4A1, PTP4A2, PTTG1, RAB11FIP1, RAC1, RAD23A, RANBP1, RANBP2, RBBP6, RDX, RHAG, RHCE,
RHOBTB3, RIF1, RNF144A, RNF145, RNPS1, RP11-466H18, RP11-641D5, RP11-665C16, RPF2, RPL13AP5, RPL14, RPL15, RPL32, RPL35, RPL35A, RPL37A, RPL4, RPL41P2, RPL6, RPL7L1, RPS10, RPS11, RPS15, RPS7, RRM2,
RRP1B, RSL1D1, RTN4, SACK1A, SAE1, SCG3, SEMA7A, SERBP1, SETD2, SF3B3, SLC25A37, SLC2A1, SLC35A4, SLC3A2, SLC43A3, SLC5A6, SLC6A6, SLC7A6, SLC7A8, SMAP2, SMC1A, SMC3, SMC4, SMG1, SMG7,
SNAP29, SNRNP200, SOCS2, SOD2, SOS1, SPCS2, SPCS3, SPEN, SPTB, SQSTM1, SRCAP, SRM, SRP9, SRPK1, SRSF3, SSB, SSX2, SSX2IP, ST6GAL1, STARD7, STAU1, STIL, STIP1, STMN1, STX3,
SUMO2, SUPT16H, SVIP, TAC3, TASOR2, TCF3, TCOF1, TCP1, TFAM, TGFBR3, TGM2, THAP12, THRAP3, THRB, TIMP1, TJP1, TMBIM6, TMEM209, TMEM273, TMEM43, TMPO, TMSB10, TNPO1, TNPO2, TOMM5,
TOR3A, TPGS2, TPR, TPX2, TRIM14, TRIM24, TRIM44, TTI1, TUBA1B, TUBA1C, TUBB, TUBB4B, TWF1, TXNDC5, TXNIP, TYMS, U2AF2, UBA2, UBA6, UBAC1, UBB, UBC, UBE2K, UBE2L3, URB1,
USP10, USP7, UTP20, UTP4, VARS1, WDR43, WNK1, XPO1, XPO5, XPO6, XPO7, XRCC5, XRCC6, YBX1, YWHAB, YWHAE, ZC3H7B, ZFP91, ZFR, ZNF664, ZNF672

Down-regulated or lower (496):
SLC38A2, RPL28, MINDY2, YWHAZ, PRR13, BCAT1, COX7C, PIK3CB, RPS6, SLC5A3, CD46, VAMP7, TMEM164, RPS28, LPIN1, CYP51A1, CBS, DAB2, RPS2, RAN, ETFA, NDUFB9, TOP2A, KRT19, SRSF5,
PKN1, CORO1B, MFGE8, SLC39A7, RP11-206L10, NCOA4, RPRD1A, RPLP1, EPHB6, H3-3A, RHOT2, ATP5F1D, NONO, EIF1, LRRC61, RPL22, COPB2, COX4I1, UCP2, BEX4, GOLGA8A, RPL9, SLC20A1, CDC37, MYEOV,
EIF3F, TMC6, IGFBP4, SPI1, PIK3CG, KIAA1191, CCNL2, SERP1, IFITM1, GPI, GABRE, TRIM28, STARD8, GP1BB, PDLIM7, CTB-63M22, MRFAP1, UQCRB, PPP2R5C, RAB31, QARS, RPL29, HBG2, TMEM158, RPL7,
BHLHE40, LASP1, SLC25A3, P4HA1, IMPDH2, RICTOR, CKB, ARPC4, STAR, NTRK1, TAF7, LSS, MPP1, NME2, HIPK2, ZYX, MDH2, ADAMTSL4, RHOC, CREBZF, KRT10, ARV1, COPA, HNRNPA1, SEC24D,
NCKAP1L, PRKAR2B, SNAP23, CBFA2T3, TMED9, INPPL1, RUNX1, ADAMTS14, PGK1, ACTN4, ALDOC, LENG8, MYO1D, ACAT2, TFPI, RPS17, VWDE, PAQR8, EIF4B, LUC7L3, OGT, MTPN, RUVBL2, JARID2, RPL23A,
RSL24D1, CNN2, EIF2AK1, MYH9, EPCAM, ARF3, RBM39, PRKAR1A, COLGALT2, PKM, SYP, LDHA, ABCA7, ARPC1B, CPOX, PAPSS1, KCTD20, MIF, PICALM, ARHGEF2, KDM3A, ZNF587, GATA1, LDHB, VAPA,
LMNA, NAV1, ENO1, CDK6, CORO1C, RPL13, TOP3B, ATP5F1B, HNRNPH1, NBEAL1, TLE5, RPL7A, CD68, RPL30, SRRM2, SERPINB9, SACK1D, RPS23, DARS1, UBE2D3, JUND, PIM1, WARS1, TRIM27, DYNC1H1,
RAP1B, DYNC2I1, TMEM63A, RBBP7, GOLGA8B, ID1, SUPT5H, RPLP2, ACADVL, AMMECR1, ANXA1, RDH10, NACA, FTL, RPL26, PGD, AHCY, TPTEP1, EGFL7, VAMP8, MT-ND5, ZNF595, ARL8B, ATP5PO, EIF4H,
EBP, AIG1, COX6C, WDR26, PLEC, RPS15A, HEPH, KRT8, TPT1, NDUFA1, PNP, FASN, EHBP1L1, PDCD6, RCSD1, TLN1, TOP1, GADD45A, SLC2A3, RPL36A, TKT, GNB1, CFH, FERMT3, PHF19,
RPS24, ENO2, TTLL3, APLP2, CCT8, OAT, RPS4X, ZFC3H1, ESYT1, RPL17, TUFM, HEXIM1, LYZ, CPSF1, HK1, EMP3, SCD, YIF1B, SEC22B, UBR5, ACTR3, DDIT4, EPRS1, EHD2, TFRC,
DDX39B, GLUL, ZNF385A, SQLE, LIMS1, DNMT3B, MCAM, EEF1A2, TGFB1, UQCRC2, EEF1D, EIF3D, HMGCR, P4HB, NMD3, RPL18A, FSCN1, H2BC12, RFK, MYL6, ANP32B, GTPBP2, ACSM3, RPS18, GBGT1,
ARHGAP21, KDM5B, MCL1, HK2, GSTO1, TMEM135, CAPN1, KHSRP, PLCXD1, TNNT1, DHCR7, CALU, SH3BGRL, CNOT11, JUP, PCBP2, STARD4, DAP, DOCK2, EIF3M, HMGCS1, HBG1, WDR1, MT-CO1, RPSA,
RPL31, CAVIN1, CAP1, RPL3, SLC6A8, NARF, TAF15, RPS27A, EGLN1, OAZ1, LYL1, CLIC1, MVD, IFITM2, RPL24, COPB1, GHITM, ARF1, RPS27, CASS4, RPL13A, VCL, ACLY, RP11-872D17, ICAM5,
CD24, CYC1, TMEM167A, EIF4EBP2, GMPR, HDAC7, CYFIP1, ACTR2, PLCD1, SCARB1, INSIG1, ISYNA1, FDPS, VASP, SRSF9, ATP5F1A, CMBL, SDHA, FLNC, RACK1, ACTB, MCM7, FADS1, PTK2B, RPL8,
TPI1, NDRG2, VEGFA, APOE, ACSL4, DNM2, RNPEP, TCEA1, FUS, RSRP1, HOXB9, SNCG, ZNF207, STXBP2, MOB1B, BMP2K, DIAPH1, FCGR2A, SNHG32, RBMX, PFKFB4, FLNA, GAGE2E, ZRANB2, SLC25A23,
TOP2B, PFN1, PTBP3, PGAM1, MED15, IER2, BLMH, ABHD2, SLC25A1, H2AZ1, RPL19, TRMT2A, STXBP5, CD164, CHST2, GTF2IP4, EIF3E, ATP6V0A1, CCNG1, PFKL, RPL36, ZBED10P, CYBA, TM9SF3, KRT18,
FAM157A, LSM4, MSMO1, TOMM20, PRAME, CD53, EIF4A2, FDFT1, FASTKD1, TAGLN2, SSR3, B2M, SLC25A6, TMEM259, ATP5MC3, PJA2, TRAP1, SND1, MMADHC, SLC25A5, ACSS2, RPLP0, DDX17, IDH2, HADHA,
RPS12, EIF2S3, EGR1, ARCN1, PCBP1, PI4KAP2, NARS1, TSPAN13, DHCR24, WSB1, MTHFR, TAF1D, TALDO1, NEU1, RPS14, MEF2C, PIEZO1, LRP10, UBE2E1, G6PD, ARPC3, QPRT, COMT, GAPDH, RAC2,
F11R, TMSB4X, PDCD6IP, PPP2R5A, TMEM263, CAPZA1, CBX5, POFUT4, IDI1, BTK, ACTG1, RASSF5, MAPKAPK2, SSR1, HNRNPA2B1, CCNI, FAU, SREBF2, COTL1, RPL27A, SH3BP5, ASNS, HMGN1, ZNF655, TBC1D5,
ATP2A3, AHNAK, OSBPL9, LCP1, PNISR, RPS3A, ARHGEF1, RELN, EEF2, FADS3, SF3B1, SEC11A, SNRNP70, NRDC, ALDOA, RPL21, UROD, ITGA2B, BTNL9, NSUN5P1, PRDX1
